Organism: Rattus norvegicus
Source: Enrichr library DrugMatrix
Set type: genes differentially expressed in rat or human cells and tissues after a compound
Resource: https://ntp.niehs.nih.gov/drugmatrix/

Up-regulated or higher (304):
A2m, Aadac, Abcb11, Acaa2, Acadvl, Acsl4, Adhfe1, Adtrp, Auh, Akap6, Alb, Aldh3a2, Aldh6a1, Amacr, Ammecr1l, Anapc11, Ankrd13c, Apoa1, Apoa2, Araf, Arl6ip5, Arpc1a, Tat, Atp5f1c, Atp5mf,
Atp5po, Atp6v0b, Atp6v1c1, Bckdhb, Brk1, Bsg, C13h1orf115, C18h18orf32, C1qc, C1s, C2, C3, C4bpa, C4bpb, C9, Canx, Carhsp1, Ccl6, Cd302, Cdc50a, Cdh1, Cdo1, CES5, Cfap20, Chst10,
Cisd1, Cmbl, Cmpk1, Col14a1, Commd6, Copz1, Cox14, Cox19, Cox7b, Cpeb4, Cstb, Cth, Ctla2a, Ctsf, Ctsl, Cul3, Cxcl1, Cyp1a2, Cyp2a2, Cyp2c6, Cyp3a9, Depp1, Diaph1, Dnaja2, Dnajc15,
Dpyd, Dram2, Ece1, Echdc2, Eci3, Eef1b2, Eif2s1, Eif2s2, Eif5, Emc3, Enpep, Erlin1, Erp29, Ets2, F10, Fads1, Fads2, Fcna, Fetub, Fndc3a, Gdf15, Gdi2, Gldc, Glul, Gnmt,
Gnpnat1, Grpel1, Gsap, Gsta2, Gtf2h5, Gusb, Hacl1, Hadh, Hexa, Hp, Hsd17b6, Hspe1, Icam1, Isyna1, Itih3, Itih4, Itm2c, Ivd, Kank1, Kdelr2, Kmo, Kmt2b, Krcc1, Lmbrd1, LOC120101643,
LOC679725, Lrp1, Lrpap1, Lsm14a, Ltap1, Map2k5, Marchf6, Mat1a, Mdh2, Memo1, Mfsd2a, Mgmt, Mgst1, Mims1, Minpp1, Mrpl15, Mrpl16, Mrpl17, Mrpl28, Mrpl32, Mrpl41, Mrpl53, Mrpl9, Mrps14, Mrps23,
Mrps33, Mrps35, Mrps7, Msrb1, Mtarc2, Myadm, Naxd, Naxe, Ndufa5, Ndufb11, Ndufb8, Nek7, Nipsnap1, Nme2, Nob1, Npc2, Nrbp2, Nudt4, Nupr1, Orm1, Osbpl9, Pccb, Pck1, Pcolce, Pfdn1,
Pfdn5, Pfkfb1, Pgcka1, Phb2, Plaat3, Plac8, Plbd2, Pmvk, Pnpla2, Polr2g, Ppa1, Ppp1r3c, Prkar2a, Prlr, Prodh1, Prodh2, Prph, Prxl2b, Psma5, Psma6, Psmb10, Psmb3, Psmb4, Psme1, Psmg1,
Ptprj, Pts, Pxmp2, Pxmp4, Rab17, Rab5if, Ran, Rbbp7, Rbp1, Rcl1, Rdh11, Rdh7, Reep6, Retreg1, RGD1309362, RGD1561181, RGD1564906, RGD1565157, Rnase4, Rnf19a, Rnls, Rpl10a, Rpl12, Rpl32, Rpl35a,
Rpl39, Rpl6, Rpp14, Rps10, Rps11, Rps17, Rps19, Rps20, Rps3a, Rps6, Rps8, Rpsa, Rreb1, S100a16, Sar1b, Sc5d, Scarb1, Sdf2l1, Sds, Selenof, Selenoh, Selenow, Serpina10, Serpina11, Serpina3n,
Serping1, Shb, Slc22a18, Slc37a4, Slc38a3, Slc40a1, Slco2b1, Snx5, Son, Sparc, Spp2, Srd5a1, Srrm2, St3gal6, Stat3, Stau1, Stt3b, Tbca, Tbce, Tgoln2, Timm10, Tm4sf4, Tmcc2, Tmed7, Tmem14c,
Tmem176a, Tmem208, Tmem256, Tmem50a, Tmt1a, Tnfrsf9, Tns1, Tprg1l, Trap1, Tspan31, Txn1, Ubl3, Ugt2b15, Upb1, Uqcc2, Uqcrh, Urah, Use1, Usp3, Uxt, Vegfa, Vmp1, Vps29, Washc3, Wbp1l,
Zeb1, Zfand6, Zfp354a, Zfyve21

Down-regulated or lower (296):
Abcc2, Acadl, Acads, Acly, Acox2, Acp2, Acsl1, Adh1c, Adh4, Adi1, Adipor2, Adora3, Agt, Agxt2, Ak3, Akr1c14, Akr1d1, Akr7a3, Alad, Ang, Apcs, Apoc1, Asgr1, Atp5mc2, Atp5mc3,
Atp5pb, Atrn, Avpr1a, Azgp1, Baat, Banf1, Bkgd, Brd2, C1h19orf12, C5l1, Ca3, Capn15, Cbs, Cd14, Cd74, Cela1, Ces1c, Ces1e, Cfi, Cideb, Clcn1, Cldn3, Clpx, Clu, Cnpy3,
Col18a1, Copb2, Cope, Cops9, Cox5a, Cpn1, Crem, Crot, Csad, Ctdsp1, Ctsc, Ctsd, Ctss, Cxcl9, Cyb5a, Cycs, Cyp2c11, Cyp2c22, Cyp2e1, Cyp2f4, Cyp3a18, Cyp3a23-3a1, Cyp4f6, Cyp7a1, Dcxr,
Ddc, Ddx6, Dgat2, Dio1, Dmgdh, Dnajc3, Dstn, Dusp7, Dync1i2, Dynll1, Ebp, Echs1, Eef2, Ei24, Eif4e2, Emc10, Enpp1, Enpp3, Ephx1, Ephx2, Etfb, Fabp1, Fabp7, Fah, Fam120a,
Fasn, Fbp1, Fh, Fmo1, Fmo3, Ftcd, Fth1, Furin, G0s2, G6pc1, Gamt, Gbe1, Gc, Gck, Gckr, Gclc, Gclm, Ghdc, Gjb1, Glod5, Gls2, Gpat4, Grhpr, Gstm1, Gsta3, Gstt1,
Gstt3, Haao, Hand1, Hao2, Hectd1, Herpud1, Hhex, Hmga2, Hmgcs1, Hnrnpk, Hprt1, Hrg, Hsd17b12, Hsd17b2, HSD3B, Hsd3b7, Hspa13, Hspa5, Ibsp, Il6st, Inhbe, Inmt, Insig2, Irf2bpl, Irf9,
Isca2, Pnp, Kynu, Lage3, Lamp2, Lcat, Ldha, Ldhal1, LOC120102456, LOC366772, Lrpprc, Ltbp4, Lyve1, Manf, Maob, Me1, Mgat3, Mif, Mmp2, Mpc1, Mpst, Mrfap1, Mrps5, Msmo1, Mst1,
Mtarc1, Mtx2, Ndufa10l1, Ndufb10, Ndufb5, Ninj1, Nipsnap3a, Nlgn2, Nme3, Nop9, Npm1, Nptxr, Nqo1, Nr0b2, Nr1i2, Nr3c1, Nrep, Nsdhl, Nt5e, Oas1k, Osgin1, Otc, P4hb, Pabir1, Papss2,
Pdia3, Pdia4, Pdk2, Pecr, Pgk1, Pgls, Pgrmc1, Pigr, Pkdcc, Pklr, Plg, Pnrc1, Pon1, Pop7, Popdc2, Ppp1cc, Ppp2r1b, Ppp4r3a, Prdx1, Prelid1, Proc, Psma1, Psmd2, Ptgr1, Pyroxd2,
R3hdm2, Rab11a, Raly, Rb1, Rdh16, Retsat, Rida, Rmnd5a, RT1-Da, Scn4a, Sdhb, Sec22b, Selenbp1, Selenop, Sephs2, Serp1, Serpina3c, Serpina3m, Serpind1, Sert1, Sgta, Shmt2, Slc10a1, Slc22a1, Slc25a10,
Slc25a3, Slc25a30, Slc27a2, Slc2a2, Slc38a4, Slc39a4, Slpi, Snrnp25, Snw1, Sod1, Sod2, Spcs3, Sptbn1, Ssr2, Stac3, Stard10, Stbd1, Suclg1, Sult1a1, SULT1C1, Sult1e1, Sumo3, Tacr1, Taldo1, Tcp1,
Tent2, Tfg, Tmbim6, Tmed2, Tmem134, Tmem97, Tsc22d1, Tsku, Tst, Tubb4b, Txnip, Ugdh, Ugp2, Usp18, Vps51, Vtn, Wbp2, Wfdc2, Yipf4, Zfp36l1

Set: SCH-351591-4.6 mg/kg in CMC-Rat-Liver-4d
